Set: HOMEZ
Species: Homo sapiens
Database: Harmonizome dataset CM4AI KOLF21J CRISPRi Gene Perturbation Atlas
Description: homeobox and leucine zipper encoding.  (NCBI Entrez Gene Database, 57594)
Set type: gene perturbation
Association: gene-gene perturbation associations by differential expression of gene A following perturbation of gene B
Measurement: gene expression by RNA-seq

Increased expression (259):
CH25H, PROC, TMIGD2, ANKRD53, DLK2, LRRC19, KCNRG, VTCN1, CYP3A43, GHRHR, ANKRD33, DUSP10, ADAM2, DCAF4L1, OASL, RAB44, TNFRSF13B, CLCNKB, APOBEC3G, TLDC2, TMEM215, IL21, ETV7, OR2A5, SAPCD1,
DDX53, RRAD, AKR1C2, NRAP, ADTRP, OR52A5, PODN, SERPINA12, ZACN, NAPSA, EBI3, SLC6A1, CDH5, FAM9B, SOST, WDR87, ENPP6, OR6J1, MUC20, COL15A1, LRRIQ4, DIRAS2, RPEL1, OCM2, EEF1E1,
LYNX1, ACY3, TPPP, TAL1, TMEM132C, BMP8A, KCNE1, KCNJ9, MUC5B, GJB3, LRRC63, H3C13, ADGRG3, SPRR2E, TAF9B, APOBEC3H, SPATA25, SPATA22, ARMCX5-GPRASP2, SELL, HNF1B, PTCHD3, HBG2, SPMIP10, AKR1C8,
MEIOSIN, CFAP206, H2BC3, TAFA3, LORICRIN, H2BC1, ERVW-1, HAO2, GBP3, GSC, CDKN2A, TRIM60, ZBTB16, PCDHB13, PCDHA7, SLC35D3, GPR6, NTRK2, NDRG1, CFHR3, SIX6, VSX2, LOC124909439, C1QTNF9, SLC9A3,
PDE1B, GDF10, OR11A1, SCRT1, GOLGA7B, CKM, CALCA, GHSR, ZNF285, OR1M1, KRT3, MORC1, CWH43, ARL13A, DES, GBA3, KRT17, KCNC2, OR8H1, CHRFAM7A, RORC, RASL11A, HTR1B, SPHKAP, TRIM29,
CDH17, ECM1, LRRK2, GNA15, ANKRD20A1, TIGD6, NPFFR1, CYP1A2, CYP2A6, APOC2, ANKRD63, CLEC4C, GCOM1, CBX8, EVPLL, DHH, VNN1, C6orf163, UBQLNL, LCT, GAB4, DNAJB13, NUTM2B, SCD5, ART1,
ADRA1B, TEX36, LYZL4, OR2H2, CLRN1, C22orf31, PRAP1, WFDC10A, FRMPD1, TGM1, HEPN1, CD34, DBH, NLRP3, NLRP6, OR52N2, SS18L2, GPRC5D, ZNF831, ARHGAP40, ERVV-2, GLT6D1, PLCD4, PGR, OR56B1,
PAGE2B, PENK, SLC8A3, SLC25A34, AKR7A3, LIG4, KCTD18, RPP38, GSDMA, NDRG3, SGF29, ZNF606, CYP2F1, NOTCH4, TAF4B, FGD3, KIAA0586, CHFR, TSR2, TACC3, RHOG, SOX4, WDR31, OXSM, CYP4Z1,
NFAM1, PAPOLB, QPCT, RPL9, EIF2S2, NAGA, TSNAX, PCBP4, PRLR, MAX, CALR3, ASB15, TMEM51, NLGN3, IER3, ZNF585A, BLOC1S2, ZNF598, CEP162, AADAT, FANCE, UBC, TPT1, CCDC200, SHROOM3,
BAG2, CADM3, MBOAT2, ACOT2, GAREM2, SCFD1, FBXO7, SACK1H, SPAG7, KCNAB3, SNPH, ACSM6, NAP1L5, TAB3, SMIM41, PLK5, RAMACL, TEX46, MEI1, DUSP18, FAM186B, SCRG1, NLRP7, ENPP4, ATP5MK,
NUDT1, EVL, BEX2, ZNF232, DARS1, CIAO2A, DIMT1, SEC13, SARAF

Decreased expression (117):
CHST1, CHRNA9, DUSP26, AKAP14, TAS2R31, MBLAC1, ACSM1, BOLL, ZNHIT6, CXCR5, PCDHGB4, NPAP1, LGSN, FSTL1, LAMP3, F2, TAS2R19, MPL, EIF4G3, F7, ZNF182, NPRL2, KCNJ4, TMEM100, AHSG,
TRAF3IP3, TMEM229B, NOX3, DMP1, SPI1, ASPNAT, VCX, ACSL5, MYEOV, LIME1, TEKT2, PLA2G2C, CBX7, DNALI1, C3orf62, HPCA, TYMP, TIGAR, PSME4, PHF14, COG6, PHPT1, RPLP2, MYRF, MAN1C1,
CRHR1, RP1L1, ADPRHL1, RANBP1, LYPLA1, FZD9, PLD6, TFCP2L1, FBXW10B, MDC1, RWDD4, DPH1, ADAT2, KCNT2, ICAM3, CDH4, DRICH1, EED, ADPGK, FARS2, IFT74, GINS1, RGS16, SLMAP, PRMT3,
TMEM9B, FAM53C, XRCC5, VAMP5, SORCS2, CIZ1, SLC7A10, ARCN1, LRBA, ALPL, ATR, HDAC1, OAS3, RPGRIP1, ZNF843, MYOZ1, SCN3B, DONSON, SLC22A4, CD47, HCN3, PCDHB3, CNR1, POLR3A, NUMA1,
B4GAT1-DT, PLPP3, PPIH, MAPK10, IFT38, CCDC93, THSD4, PPP1R9A, GPSM3, RSPRY1, SRP54, SMARCD2, TOP1MT, DCLK1, FRMD4A, DACT2, GRM8
